# Filgotinib_NCI-H2122

Organism: Homo sapiens
Source: Harmonizome dataset Tahoe Therapeutics Tahoe 100M Perturbation Atlas
Set type: drug perturbation
Association: gene-drug perturbation associations by differential expression of gene following drug perturbation
Measurement: gene expression by RNA-seq

Filgotinib perturbation in NCI-H2122 cell line (Tahoe Therapeutics)

Increased expression (100):
GRB10, FAM13A, PTMA, ATP2C2, MACF1, LIMCH1, DSCAM, AGAP1, FN1, TMSB10, BACE2, ASPH, ZBTB20, MAGI2, TXNRD1, PTPRM, GPC6, LAMC2, KDM5B, MAML3, AKAP9, PDE10A, ARHGAP21, AKAP13, LRRFIP1,
YWHAZ, PDE8A, PUM2, TPR, SERPINE2, SQSTM1, PRELID2, LAMB3, MMAB, SYNGAP1, PSD3, CTNND1, PABPC1, RICTOR, USP53, FMNL2, ERO1A, MBNL1, BAIAP2L1, GRAMD1B, SVIL, DDIT4, PLCB1, RNF145, KDM7A,
ZSWIM6, UBE2G1, EPS8, ROCK1, CNKSR3, SHANK2, BRIP1, UBC, NBEAL1, EGFR, SEMA3C, RASAL2, HERC4, ITGA2, FOXO3, XPO1, MYOF, ANKHD1, SMURF1, UPF2, FNIP1, BZW1, PPP1R15A, JMJD1C, RCOR1,
GOLGA4, KMT2C, PDIA3, RPL9, SPTBN1, CDK13, HSPA5, CTSB, PTK2, ARID2, TNRC6B, ITPRID2, ZFP36L1, IRS2, FNDC3B, ZNF638, MCL1, TOP1, TANC2, SMAD3, CD109, CPEB2, ATP11A, TTC3, COG5

Decreased expression (100):
MAST4, PDE4D, IGF2, NDRG1, EXT1, ELL2, IFIT2, IFIT3, PLAUR, ROBO2, DDX60, MXD1, KYNU, NAP1L1, RIGI, ERRFI1, RSAD2, KLF5, TEAD1, MCTP1, DGKD, SPAG9, MCTP2, DOCK4, ABI1,
HSP90B1, PHLDB2, VCL, B4GALT5, RPS24, MYCBP2, SERPINE1, BTG1, ERC1, EIF1, NRIP1, CXCL8, ITGB1, CDKAL1, MDM2, OSMR, NKD1, NPTN, NFAT5, KIF5B, MON2, IFIH1, PTPN14, ZNF207, MBD5,
CBFA2T2, RTN4, SOS2, TPM4, OASL, COPA, DSPP, HSPD1, SETX, MORF4L2, TRIO, RPL23, COPB1, NAMPT, RPS12, BPTF, TNFRSF10B, TPT1, IGF2BP3, PLOD2, TSC22D2, MAML2, HSPA8, GPBP1, ANO6,
NBAS, RNF149, FAM107B, ZC3HAV1, HMBOX1, KIF13B, DENND4A, PRKAR1A, FBXO11, TM9SF3, MACC1, HSP90AB1, CSNK1A1, SYT1, HLA-B, PPP1R12A, NUFIP2, KANSL1, VAPA, SND1, ETNK1, RPL37A, PAPOLA, SLC2A13, ABHD2
